Retinoic acid_NCI-H661
Homo sapiens, Harmonizome dataset Tahoe Therapeutics Tahoe 100M Perturbation Atlas

Retinoic acid perturbation in NCI-H661 cell line (Tahoe Therapeutics)

Set type: drug perturbation
Association: gene-drug perturbation associations by differential expression of gene following drug perturbation
Measurement: gene expression by RNA-seq

Increased expression (100):
HDAC9, DST, TRIO, ROBO1, ZFAND3, IMMP2L, HS3ST5, SEMA3C, ANK2, ADGRL3, ZEB2, ANKRD33B, SEMA3A, TRPS1, GLS2, PARD3B, PCLO, UTRN, KMT2C, SOX5, RAPGEF2, SAMD4A, TENM3, RASAL2, FIGN,
ZNF292, KDM6A, CDC73, RBMS3, ERBB4, FNDC3B, SMYD3, FNIP1, PDGFC, NFIA, HSP90AB1, CTBP2, SPAG9, PARD3, TCF7L2, LIN28B, PDE4D, DNAH14, USH2A, SYT1, APP, NRIP1, ECT2, DSCAM, RIMS2,
ZNF644, IGF1R, HSPD1, NPAS3, METAP2, HIVEP2, CDK6, MB21D2, CTNNA2, IWS1, ANKRD17, FXR1, DYRK1A, HNRNPA2B1, G2E3, SERTAD2, CADM2, OPHN1, WDR33, ARL15, SORBS2, ZSWIM6, PUM2, RALGAPA1, MLLT10,
ZFHX4, CELF2, NUP153, DCBLD2, SCFD1, AK1, ATP11B, ANLN, ELF2, NCKAP1, PICALM, USP12, MCTP1, PTEN, TRA2A, WDR26, KPNA1, PRKD1, PUM1, PRKDC, IGF2BP3, RFX3, SMCHD1, SEMA6A, ZNF608

Decreased expression (100):
VIM COL11A1 TMSB10 PTMA GAPDH HSP90B1 RPS16 RPS6 WSB1 RPS8 LDHA MDK HSPA5 ENO1 PGK1 CDH10 RPS12 RPL35A ITGAV GNAS RPLP1 MARCKS ACTG1 CDH6 TPT1
P4HA1 RPL37 PDIA3 RPS19 CALR GARS1 SOX2 RPL11 RPL23 RPS13 ERO1A BNIP3 COL1A2 ZC3HAV1 FTL RPL37A PABPC1 SNX6 H1-0 KTN1 RPS27A CNRIP1 RPL9 PSMA7 RPS3
ID1 RPL31 RPL19 RPL30 SFRP4 NACA RPS25 RPL34 RPLP0 RPS29 RPL5 PHIP WASF2 EIF1 ZFP36L1 RPLP2 PFN1 CALU S100A9 PDIA6 RPL28 PPDPF PCDH9 LOC102724023 SCD
RPL26 RAD51B SRRM2 SSR3 RPL7A MRPS6 FN1 RPL12 LOC112694756 ISG15 RACK1 EAPP RPS24 YY1 DDIT4 NCOR2 RPL7 UACA RPL36 EIF4G3 NCAM2 KHDRBS1 TPR FBXO17 LSM14A
